# LJP006 MDAMB231 24H-KIN001-043-10

Organism: Homo sapiens
Source: Enrichr library LINCS L1000 Chem Pert
Set type: genes differentially expressed after treatment with a drug or compound
Resource: https://clue.io/

Up-regulated or higher (107):
AARS1 AKR1C1 AKR1C2 ANXA9 ARHGEF2 ASNS ASS1 ATF4 BLVRB CARS1 CBS CD52 CEBPG CHAC1 CSTA CTH CTSL CXCL8 CYTIP DCUN1D4 DDIT3 DDIT4 DNAJB9 DPT EDEM1
EIF2AK3 EPRS1 F13A1 FAH FCGR2B FKBP11 FKBP14 FOXF1 FOXO1 GARS1 GDF15 GFPT1 GNPDA1 GRB10 HLA-DQB1 HSPA5 HYOU1 IARS1 ICAM1 IFRD1 INHBE KDELR3 LAPTM4B MARS1 MEIS1
MFAP4 MOCOS MTHFD2 MUC16 NARS1 NEU1 NFIL3 NMRK1 NUPR1 ODC1 P2RX4 P4HA2 P4HB PCK2 PDE1A PHGDH PLXDC1 PPIB PRDX2 PSAT1 PSMB8 PTN PYCR1 RABGGTB RIPK2
ROBO1 RRAGD RXYLT1 S100A2 S100A8 SARS1 SEC24D SEL1L3 SHMT2 SLC1A4 SLC35B1 SLC3A2 SLC7A1 SLC7A11 SLPI SOX4 SQSTM1 SRP72 SRPRB ST3GAL1 STC2 TARS1 TMED5 TMED9 TNFRSF10B
TRIB3 TSC22D3 UFM1 VEGFA WARS1 XPOT YARS1

Down-regulated or lower (115):
- GINS2 (GINS complex subunit 2)
- CDKN3 (cyclin dependent kinase inhibitor 3)
- SGK1 (serum/glucocorticoid regulated kinase 1)
- ZEB1 (zinc finger E-box binding homeobox 1)
- IGF1R (insulin like growth factor 1 receptor)
- PCNA (proliferating cell nuclear antigen)
- H1-10 (H1.10 linker histone)
- PRSS23 (serine protease 23)
- PAK4 (p21 (RAC1) activated kinase 4)
- PTTG1 (PTTG1 regulator of sister chromatid separation, securin)
- DKK1 (dickkopf Wnt signaling pathway inhibitor 1)
- RAD51AP1 (RAD51 associated protein 1)
- FSTL1 (follistatin like 1)
- ZWINT (ZW10 interacting kinetochore protein)
- SPRY2 (sprouty RTK signaling antagonist 2)
- CCN2 (cellular communication network factor 2)
- CAV2 (caveolin 2)
- PSRC1 (proline and serine rich coiled-coil 1)
- CCN1 (cellular communication network factor 1)
- PLK1 (polo like kinase 1)
- CKS2 (CDC28 protein kinase regulatory subunit 2)
- HMGB2 (high mobility group box 2)
- COL5A2 (collagen type V alpha 2 chain)
- CENPF (centromere protein F)
- TMPO (thymopoietin)
- AXL (AXL receptor tyrosine kinase)
- NMT2 (N-myristoyltransferase 2)
- H4C3 (H4 clustered histone 3)
- FZD7 (frizzled class receptor 7)
- MT1M (metallothionein 1M)
- RACGAP1 (Rac GTPase activating protein 1)
- POLE2 (DNA polymerase epsilon 2, accessory subunit)
- TCN1 (transcobalamin 1)
- IFIT1 (interferon induced protein with tetratricopeptide repeats 1)
- BNIP3L (BCL2 interacting protein 3 like)
- SERPINE1 (serpin family E member 1)
- NEK7 (NIMA related kinase 7)
- NUSAP1 (nucleolar and spindle associated protein 1)
- SPARC (secreted protein acidic and cysteine rich)
- AKAP7 (A-kinase anchoring protein 7)
- CCNB1 (cyclin B1)
- H2AX (H2A.X variant histone)
- CDC25A (cell division cycle 25A)
- STMN1 (stathmin 1)
- KIF20A (kinesin family member 20A)
- CDK1 (cyclin dependent kinase 1)
- NEK2 (NIMA related kinase 2)
- FANCI (FA complementation group I)
- CENPA (centromere protein A)
- KIF11 (kinesin family member 11)
- TOP2A (DNA topoisomerase II alpha)
- MCM3 (minichromosome maintenance complex component 3)
- AURKB (aurora kinase B)
- CCND2 (cyclin D2)
- UGCG (UDP-glucose ceramide glucosyltransferase)
- GINS1 (GINS complex subunit 1)
- ALCAM (activated leukocyte cell adhesion molecule)
- ENC1 (ectodermal-neural cortex 1)
- MT1E (metallothionein 1E)
- CENPU (centromere protein U)
- MT1H (metallothionein 1H)
- HERC6 (HECT and RLD domain containing E3 ubiquitin protein ligase family member 6)
- CRIM1 (cysteine rich transmembrane BMP regulator 1)
- FZD1 (frizzled class receptor 1)
- LIG1 (DNA ligase 1)
- GTSE1 (G2 and S-phase expressed 1)
- ADRB2 (adrenoceptor beta 2)
- MYB (MYB proto-oncogene, transcription factor)
- PLS1 (plastin 1)
- CCNA2 (cyclin A2)
- CDCA4 (cell division cycle associated 4)
- PCLAF (PCNA clamp associated factor)
- MSH2 (mutS homolog 2)
- ASF1B (anti-silencing function 1B histone chaperone)
- PRC1 (protein regulator of cytokinesis 1)
- UBE2C (ubiquitin conjugating enzyme E2 C)
- H2AZ2 (H2A.Z variant histone 2)
- CDCA3 (cell division cycle associated 3)
- ACAT2 (acetyl-CoA acetyltransferase 2)
- ITGA6 (integrin subunit alpha 6)
- CBR3 (carbonyl reductase 3)
- DLGAP5 (DLG associated protein 5)
- ASPM (assembly factor for spindle microtubules)
- CEP55 (centrosomal protein 55)
- MKI67 (marker of proliferation Ki-67)
- TMSB15A (thymosin beta 15A)
- DPYSL2 (dihydropyrimidinase like 2)
- EIF5A (eukaryotic translation initiation factor 5A)
- BIRC5 (baculoviral IAP repeat containing 5)
- UBR7 (ubiquitin protein ligase E3 component n-recognin 7)
- CDKN2C (cyclin dependent kinase inhibitor 2C)
- CARHSP1 (calcium regulated heat stable protein 1)
- TMEM50A (transmembrane protein 50A)
- DTL (denticleless E3 ubiquitin protein ligase adapter)
- LMNB1 (lamin B1)
- CEACAM1 (CEA cell adhesion molecule 1)
- ZBTB18 (zinc finger and BTB domain containing 18)
- TPX2 (TPX2 microtubule nucleation factor)
- MT1F (metallothionein 1F)
- MELK (maternal embryonic leucine zipper kinase)
- HSPA2 (heat shock protein family A (Hsp70) member 2)
- LMNB2 (lamin B2)
- MT1G (metallothionein 1G)
- NDC80 (NDC80 kinetochore complex component)
- MYBL1 (MYB proto-oncogene like 1)
- SYNE2 (spectrin repeat containing nuclear envelope protein 2)
- NME4 (NME/NM23 nucleoside diphosphate kinase 4)
- MT1X (metallothionein 1X)
- KIF15 (kinesin family member 15)
- CNN3 (calponin 3)
- GJA1 (gap junction protein alpha 1)
- RRM2 (ribonucleotide reductase regulatory subunit M2)
- FEN1 (flap structure-specific endonuclease 1)
- CAV1 (caveolin 1)
- CEACAM6 (CEA cell adhesion molecule 6)
